Organism: Homo sapiens
Source: LncRNA2Target, expression changes after lncRNA knockdown or overexpression

Genes that go up (17):
- ARHGEF3-AS1 (ARHGEF3 antisense RNA 1)
- CSNK1G2P1 (casein kinase 1 gamma 2 pseudogene 1)
- DPPA2P3 (developmental pluripotency associated 2 pseudogene 3)
- HNRNPA1P62 (heterogeneous nuclear ribonucleoprotein A1 pseudogene 62)
- HNRNPCL1 (heterogeneous nuclear ribonucleoprotein C like 1)
- KBTBD11-OT1 (KBTBD11 overlapping transcript 1)
- LMO3 (LIM domain only 3)
- MACROD2-IT1 (MACROD2 intronic transcript 1)
- PSMC1P9 (proteasome 26S subunit, ATPase 1 pseudogene 9)
- RN7SL178P (RNA, 7SL, cytoplasmic 178, pseudogene)
- RNU1-51P (RNA, U1 small nuclear 51, pseudogene)
- RPL34P1 (ribosomal protein L34 pseudogene 1)
- RPL35AP35 (ribosomal protein L35a pseudogene 35)
- RPS12P5 (ribosomal protein S12 pseudogene 5)
- RPS3AP24 (RPS3A pseudogene 24)
- TRHDE (thyrotropin releasing hormone degrading enzyme)
- UGT1A6 (UDP glucuronosyltransferase family 1 member A6)

Genes that go down (16):
IRX4, SLC4A8, TMSB4XP8, SIGLEC9, MIR196A1, OR7E91P, MIR6833, HMGB1P7, LY6L, PALM3, MIR4440, SPDYE21, FOLR3, MIR3945HG, RNU6-32P, CD27

Experiment: CAT16 experiment 232
